Organism: Homo sapiens
Source: Harmonizome dataset CMAP Signatures of Differentially Expressed Genes for Small Molecules
Set type: small molecule perturbation
Association: gene-small molecule associations by differential expression of gene following small molecule perturbation
Measurement: gene expression by microarray

Increased expression (99):
- AAMP (angio associated migratory cell protein)
- ACLY (ATP citrate lyase)
- ACTN1 (actinin alpha 1)
- ADIPOR2 (adiponectin receptor 2)
- AFTPH (aftiphilin)
- BPTF (bromodomain PHD finger transcription factor)
- BUB3 (BUB3 mitotic checkpoint protein)
- CACNG4 (calcium voltage-gated channel auxiliary subunit gamma 4)
- CANT1 (calcium activated nucleotidase 1)
- CDK1 (cyclin dependent kinase 1)
- CENPA (centromere protein A)
- CERS6 (ceramide synthase 6)
- CKAP5 (cytoskeleton associated protein 5)
- CLDN7 (claudin 7)
- CLINT1 (clathrin interactor 1)
- CLN3 (CLN3 lysosomal/endosomal transmembrane protein, battenin)
- CNN2 (calponin 2)
- COPZ1 (coat protein complex I subunit zeta 1)
- COQ10B (coenzyme Q10B)
- CPT1A (carnitine palmitoyltransferase 1A)
- DCTN5 (dynactin subunit 5)
- DDX27 (DEAD-box helicase 27)
- DHCR24 (24-dehydrocholesterol reductase)
- DNASE2 (deoxyribonuclease 2, lysosomal)
- DYNLRB1 (dynein light chain roadblock-type 1)
- EIF2B4 (eukaryotic translation initiation factor 2B subunit delta)
- EIF2S1 (eukaryotic translation initiation factor 2 subunit alpha)
- EIF3L (eukaryotic translation initiation factor 3 subunit L)
- EWSR1 (EWS RNA binding protein 1)
- G3BP1 (G3BP stress granule assembly factor 1)
- GATA3 (GATA binding protein 3)
- GET1 (guided entry of tail-anchored proteins factor 1)
- GLUD1 (glutamate dehydrogenase 1)
- GNG10 (G protein subunit gamma 10)
- GOT2 (glutamic-oxaloacetic transaminase 2)
- GRK2 (G protein-coupled receptor kinase 2)
- GSE1 (Gse1 coiled-coil protein)
- GTF2A2 (general transcription factor IIA subunit 2)
- H2AC25 (H2A clustered histone 25)
- H2BC7 (H2B clustered histone 7)
- HNRNPC (heterogeneous nuclear ribonucleoprotein C)
- HNRNPD (heterogeneous nuclear ribonucleoprotein D)
- HNRNPL (heterogeneous nuclear ribonucleoprotein L)
- HNRNPR (heterogeneous nuclear ribonucleoprotein R)
- HSPA4 (heat shock protein family A (Hsp70) member 4)
- IFITM3 (interferon induced transmembrane protein 3)
- IFRD2 (interferon related developmental regulator 2)
- INSIG1 (insulin induced gene 1)
- KIAA0894
- LAGE3 (L antigen family member 3)
- LITAF (lipopolysaccharide induced TNF factor)
- LSS (lanosterol synthase)
- MANF (mesencephalic astrocyte derived neurotrophic factor)
- MAP3K11 (mitogen-activated protein kinase kinase kinase 11)
- MAPK1IP1L (mitogen-activated protein kinase 1 interacting protein 1 like)
- MBNL1 (muscleblind like splicing regulator 1)
- MBTPS1 (membrane bound transcription factor peptidase, site 1)
- METTL13 (methyltransferase 13, eEF1A N-terminus and K55)
- MOB4 (MOB family member 4, phocein)
- MTDH (metadherin)
- MYL12A (myosin light chain 12A)
- MYO1C (myosin IC)
- PARP1 (poly(ADP-ribose) polymerase 1)
- PBX1 (PBX homeobox 1)
- PCMT1 (protein-L-isoaspartate (D-aspartate) O-methyltransferase)
- PCNP (PEST proteolytic signal containing nuclear protein)
- PIGP (phosphatidylinositol glycan anchor biosynthesis class P)
- PMS2P1 (PMS1 homolog 2, mismatch repair system component pseudogene 1)
- PRKCI (protein kinase C iota)
- PSMC4 (proteasome 26S subunit, ATPase 4)
- PSMD7 (proteasome 26S subunit, non-ATPase 7)
- PSMG2 (proteasome assembly chaperone 2)
- PTP4A2 (protein tyrosine phosphatase 4A2)
- PTPRF (protein tyrosine phosphatase receptor type F)
- RAB31 (RAB31, member RAS oncogene family)
- RAD1 (RAD1 checkpoint DNA exonuclease)
- RIPOR1 (RHO family interacting cell polarization regulator 1)
- RND3 (Rho family GTPase 3)
- RO60 (Ro60, Y RNA binding protein)
- RWDD1 (RWD domain containing 1)
- S100A11 (S100 calcium binding protein A11)
- SCAMP1 (secretory carrier membrane protein 1)
- SERP1 (stress associated endoplasmic reticulum protein 1)
- SLC25A36 (solute carrier family 25 member 36)
- SNRPA1 (small nuclear ribonucleoprotein polypeptide A')
- SNX3 (sorting nexin 3)
- SP3 (Sp3 transcription factor)
- SPTSSA (serine palmitoyltransferase small subunit A)
- TM9SF3 (transmembrane 9 superfamily member 3)
- TMA7 (translation machinery associated 7 homolog)
- TOB1 (transducer of ERBB2, 1)
- TPD52 (tumor protein D52)
- TRIB3 (tribbles pseudokinase 3)
- TUBD1 (tubulin delta 1)
- TXNDC9 (thioredoxin domain containing 9)
- UBE2V2 (ubiquitin conjugating enzyme E2 V2)
- WAC (WW domain containing adaptor with coiled-coil)
- ZFP36L1 (ZFP36 like 1 zinc finger CCCH-type)
- ZYX (zyxin)

Decreased expression (100):
HMGN3, RPS18, MEPCE, CTPS1, RPL34, CHCHD2, ESYT1, MYG1, RNPEP, SNHG32, CENPB, TXNRD1, YIF1A, EOLA2, DDX42, DCTN3, PPIH, NDUFB11, GOLGA5, CBX4, BCL7C, MRM3, ABHD17A, NAT10, ARCN1,
G6PD, RIDA, CISD1, SEM1, CSK, SDC4, HSPBP1, ABCF1, ATP6V1G1, TTC19, ABCC5, DEF8, DNAAF5, UBE2S, TK1, CCT7, EIF2B3, JAK1, FOXA1, SPR, ATOX1, NIT2, FUT8, CPSF4, RBX1,
PMPCB, UBE3C, ARAF, SYTL2, MRPL12, H1-10, UBE2M, C19orf53, RPP25, TMEM109, NOP10, MRPL39, PES1, RHOB, BSG, PRPF19, MZT2A, ARPC5, LAMTOR2, LSM2, ERP29, VPS28, DHX32, GPS1, PHF10,
ISOC2, SNF8, IRF3, MTX1, EOLA1, CTNNB1, LSR, RIOX1, ADRM1, ALG8, CIB1, FBP1, PSMC3, NRDC, NPLOC4, RPP40, NARS2, NFKBIA, CTSA, MAGED1, KIF20A, ATP6AP1, MISP, PHLDA2, PITRM1

Gene set: monastrol-614
